Organism: Homo sapiens
Source: Enrichr library Old CMAP
Set type: genes differentially expressed after treatment with a drug or compound
Resource: http://www.broadinstitute.org/cmap/

Up-regulated or higher (100):
ZNF862, HSD17B11, NF1, ARID3B, RPS6KA5, SLC4A7, PDCD4, YY1, RNF2, TXNIP, ING4, HDAC5, MAFF, CYP26A1, HBP1, YPEL5, ZKSCAN5, JAG1, POMT2, NEDD9, AHNAK, APOLD1, PATJ, CCNG2, ICA1,
BCL6, KCNH2, GRN, ZER1, FADS2, MARK4, RAB2A, IRS2, RTN2, ENPEP, NADK, ATXN3, FBXO46, GPC4, VGF, SASH1, IFT38, ANK3, ARNT, CNOT4, TMT1A, PRMT2, GRB7, PVT1, DPY19L1P1,
CTH, LOC100287076, KLF2, GOLGA8B, UBE2H, PRLR, MARF1, CCDC28A, INO80B, ENTPD4, ABHD2, RCBTB1, NMT2, MXD4, CALHM2, SPSB3, PPFIBP1, AKR1C3, HNMT, ARHGEF17, CALCOCO1, SLC52A1, PTCH1, TREX1, TNFRSF11B,
KIF13B, MED25, INSR, TMEM80, SMC1A, BNIP3L, PBXIP1, KLHL24, GADD45B, STON1, ABCA1, PTCRA, FAM174B, ZCCHC24, HOXC10, SLC2A10, SIK3, EGFL7, PIP5K1A, C14orf93, ZFP36L1, SOX12, MARCHF8, COQ8A, NDRG1

Down-regulated or lower (100):
- ADORA2B (adenosine A2b receptor)
- APOO (apolipoprotein O)
- ASH1L (ASH1 like histone lysine methyltransferase)
- ATG16L1 (autophagy related 16 like 1)
- BAK1 (BCL2 antagonist/killer 1)
- BMP4 (bone morphogenetic protein 4)
- BRMS1 (BRMS1 transcriptional repressor and anoikis regulator)
- CA5BP1 (carbonic anhydrase 5B pseudogene 1)
- CAPN15 (calpain 15)
- CCDC86 (coiled-coil domain containing 86)
- CCDC9 (coiled-coil domain containing 9)
- CCNE1 (cyclin E1)
- CCT6B (chaperonin containing TCP1 subunit 6B)
- CD302 (CD302 molecule)
- CDC42EP1 (CDC42 effector protein 1)
- CHAC1 (ChaC glutathione specific gamma-glutamylcyclotransferase 1)
- CHORDC1 (cysteine and histidine rich domain containing 1)
- CHST10 (carbohydrate sulfotransferase 10)
- CIDEC (cell death inducing DFFA like effector c)
- COMMD10 (COMM domain containing 10)
- CRYBB2P1 (crystallin beta B2 pseudogene 1)
- CRYBG3 (crystallin beta-gamma domain containing 3)
- CTNNBL1 (catenin beta like 1)
- CWF19L1 (CWF19 like cell cycle control factor 1)
- DBNDD1 (dysbindin domain containing 1)
- DDIT3 (DNA damage inducible transcript 3)
- DNAJB1 (DnaJ heat shock protein family (Hsp40) member B1)
- DUSP13B (dual specificity phosphatase 13B)
- EIF2B3 (eukaryotic translation initiation factor 2B subunit gamma)
- ELOVL4 (ELOVL fatty acid elongase 4)
- EML4 (EMAP like 4)
- ENTPD7 (ectonucleoside triphosphate diphosphohydrolase 7)
- FARSA (phenylalanyl-tRNA synthetase subunit alpha)
- FBXO22 (F-box protein 22)
- FERRY3 (FERRY endosomal RAB5 effector complex subunit 3)
- FGGY (FGGY carbohydrate kinase domain containing)
- FLRT3 (fibronectin leucine rich transmembrane protein 3)
- FOXI1 (forkhead box I1)
- GNA13 (G protein subunit alpha 13)
- GNB1L (G protein subunit beta 1 like)
- GSTA4 (glutathione S-transferase alpha 4)
- H2AC16 (H2A clustered histone 16)
- IFRD1 (interferon related developmental regulator 1)
- IPO8 (importin 8)
- JMJD4 (jumonji domain containing 4)
- KCTD20 (potassium channel tetramerization domain containing 20)
- LMNB1 (lamin B1)
- LOC100288387
- LOC171220
- LOC730101 (uncharacterized LOC730101)
- MATK (megakaryocyte-associated tyrosine kinase)
- MED9 (mediator complex subunit 9)
- METTL16 (methyltransferase 16, RNA N6-adenosine)
- MIR22HG (MIR22 host gene)
- MMP9 (matrix metallopeptidase 9)
- MRM1 (mitochondrial rRNA methyltransferase 1)
- MRPL44 (mitochondrial ribosomal protein L44)
- MUM1
- MVD (mevalonate diphosphate decarboxylase)
- NMU (neuromedin U)
- P2RY2 (purinergic receptor P2Y2)
- P2RY6 (pyrimidinergic receptor P2Y6)
- PAK1IP1 (PAK1 interacting protein 1)
- PARG (poly(ADP-ribose) glycohydrolase)
- PARP16 (poly(ADP-ribose) polymerase family member 16)
- PECR (peroxisomal trans-2-enoyl-CoA reductase)
- PHLDA2 (pleckstrin homology like domain family A member 2)
- POLH (DNA polymerase eta)
- PUS1 (pseudouridine synthase 1)
- RABL3 (RAB, member of RAS oncogene family like 3)
- RAI14 (retinoic acid induced 14)
- RANGRF (RAN guanine nucleotide release factor)
- RGP1 (RGP1 partner of RAB6A GEF complex)
- RPL23AP32 (ribosomal protein L23a pseudogene 32)
- RPS6KA4 (ribosomal protein S6 kinase A4)
- RRP15 (ribosomal RNA processing 15 homolog)
- RRS1 (regulator of ribosome synthesis 1)
- SCD5 (stearoyl-CoA desaturase 5)
- SGK1 (serum/glucocorticoid regulated kinase 1)
- SKIC2 (SKI2 subunit of superkiller complex)
- SMARCD3 (SWI/SNF related BAF chromatin remodeling complex subunit D3)
- SNAPC2 (small nuclear RNA activating complex polypeptide 2)
- SPHK1 (sphingosine kinase 1)
- SSR3 (signal sequence receptor subunit 3)
- STEEP1 (STING1 ER exit protein 1)
- SULT2B1 (sulfotransferase family 2B member 1)
- SYCP2 (synaptonemal complex protein 2)
- TBX19 (T-box transcription factor 19)
- THRAP3 (thyroid hormone receptor associated protein 3)
- TNFRSF12A (TNF receptor superfamily member 12A)
- TRMU (tRNA mitochondrial 2-thiouridylase)
- ULBP2 (UL16 binding protein 2)
- UNC119 (unc-119 lipid binding chaperone)
- URB2 (URB2 ribosome biogenesis homolog)
- UTP20 (UTP20 small subunit processome component)
- WDCP (WD repeat and coiled coil containing)
- XK (X-linked Kx blood group antigen, Kell and VPS13A binding protein)
- ZMAT5 (zinc finger matrin-type 5)
- ZNF428 (zinc finger protein 428)
- ZNF74 (zinc finger protein 74)

Gene set: wortmannin-1668
